Gene set: BRD-A89208012_-666_HT29_6.0_h_10.0_um
Species: Homo sapiens
Database: Harmonizome dataset LINCS L1000 CMAP Signatures of Differentially Expressed Genes for Small Molecules
Set type: small molecule perturbation
Association: gene-small molecule associations by differential expression of gene following small molecule perturbation
Measurement: gene expression by L1000 assay

Increased expression (64):
- 1060P11.3
- ALCAM (activated leukocyte cell adhesion molecule)
- ARMCX2 (armadillo repeat containing X-linked 2)
- ARNT2 (aryl hydrocarbon receptor nuclear translocator 2)
- BTG2 (BTG anti-proliferation factor 2)
- CD24 (CD24 molecule)
- CDC42EP3 (CDC42 effector protein 3)
- CEACAM6 (CEA cell adhesion molecule 6)
- CFB (complement factor B)
- CLIC4 (CLIC family member 4)
- CPB1 (carboxypeptidase B1)
- DLK1 (delta like non-canonical Notch ligand 1)
- EIF5 (eukaryotic translation initiation factor 5)
- FOLR1 (folate receptor alpha)
- FRZB (frizzled related protein)
- GAB2 (GRB2 associated binding protein 2)
- GATA3 (GATA binding protein 3)
- GATM (glycine amidinotransferase)
- GBP1 (guanylate binding protein 1)
- GDF15 (growth differentiation factor 15)
- GJA1 (gap junction protein alpha 1)
- GLIPR1 (GLI pathogenesis related 1)
- GPNMB (glycoprotein nmb)
- H2AC6 (H2A clustered histone 6)
- HBB (hemoglobin subunit beta)
- HLA-DQA1 (major histocompatibility complex, class II, DQ alpha 1)
- IGKC (immunoglobulin kappa constant)
- IGL (immunoglobulin lambda locus)
- ITPR1 (inositol 1,4,5-trisphosphate receptor type 1)
- JCHAIN (joining chain of multimeric IgA and IgM)
- LUM (lumican)
- MAP7 (microtubule associated protein 7)
- MARCKS (myristoylated alanine rich protein kinase C substrate)
- MMP12 (matrix metallopeptidase 12)
- MXRA7 (matrix remodeling associated 7)
- NARS2 (asparaginyl-tRNA synthetase 2, mitochondrial)
- ORC1 (origin recognition complex subunit 1)
- PLAAT4 (phospholipase A and acyltransferase 4)
- PRUNE2 (prune homolog 2 with BCH domain)
- RCAN2 (regulator of calcineurin 2)
- RGCC (regulator of cell cycle)
- RNF167 (ring finger protein 167)
- RRAS2 (RAS related 2)
- SCGB1D2 (secretoglobin family 1D member 2)
- SCGB2A1 (secretoglobin family 2A member 1)
- SCPEP1 (serine carboxypeptidase 1)
- SDC1 (syndecan 1)
- SERPINI1 (serpin family I member 1)
- SFRP4 (secreted frizzled related protein 4)
- SLC5A3 (solute carrier family 5 member 3)
- SNAI2 (snail family transcriptional repressor 2)
- SNX13 (sorting nexin 13)
- STX1A (syntaxin 1A)
- TACSTD2 (tumor associated calcium signal transducer 2)
- TDO2 (tryptophan 2,3-dioxygenase)
- TGM4 (transglutaminase 4)
- TLE4 (TLE family member 4, transcriptional corepressor)
- TMEM158 (transmembrane protein 158)
- TPD52L1 (TPD52 like 1)
- TSPAN8 (tetraspanin 8)
- WNT5A (Wnt family member 5A)
- XIST (X inactive specific transcript)
- ZBED5 (zinc finger BED-type containing 5)
- ZDHHC6 (zDHHC palmitoyltransferase 6)

Decreased expression (43):
- ABHD2 (abhydrolase domain containing 2, acylglycerol lipase)
- CCDC86 (coiled-coil domain containing 86)
- CLU (clusterin)
- COL9A3 (collagen type IX alpha 3 chain)
- DPT (dermatopontin)
- FABP4 (fatty acid binding protein 4)
- FABP5 (fatty acid binding protein 5)
- FADS1 (fatty acid desaturase 1)
- FOXF1 (forkhead box F1)
- GMDS (GDP-mannose 4,6-dehydratase)
- GPX3 (glutathione peroxidase 3)
- HACD3 (3-hydroxyacyl-CoA dehydratase 3)
- HMG20B (high mobility group 20B)
- IL6ST (interleukin 6 cytokine family signal transducer)
- KDELR3 (KDEL endoplasmic reticulum protein retention receptor 3)
- KLF9 (KLF transcription factor 9)
- KRT4 (keratin 4)
- LPL (lipoprotein lipase)
- LTBP1 (latent transforming growth factor beta binding protein 1)
- LTBP3 (latent transforming growth factor beta binding protein 3)
- MT1X (metallothionein 1X)
- NOTCH2NLA (notch 2 N-terminal like A)
- NPDC1 (neural proliferation, differentiation and control 1)
- PPP1R14B (protein phosphatase 1 regulatory inhibitor subunit 14B)
- RPS4Y1 (ribosomal protein S4 Y-linked 1)
- S100A11 (S100 calcium binding protein A11)
- SELE (selectin E)
- SET (SET nuclear proto-oncogene)
- SLC16A3 (solute carrier family 16 member 3)
- SLC24A3 (solute carrier family 24 member 3)
- SLC27A2 (solute carrier family 27 member 2)
- SLC39A4 (solute carrier family 39 member 4)
- SULT1A1 (sulfotransferase family 1A member 1)
- SYNCRIP (synaptotagmin binding cytoplasmic RNA interacting protein)
- SYNGR3 (synaptogyrin 3)
- TCN1 (transcobalamin 1)
- TFPI (tissue factor pathway inhibitor)
- THBS4 (thrombospondin 4)
- TIMP4 (TIMP metallopeptidase inhibitor 4)
- TLR4 (toll like receptor 4)
- TMEM100 (transmembrane protein 100)
- TXNIP (thioredoxin interacting protein)
- YME1L1 (YME1 like 1 ATPase)
